Organism: Homo sapiens
Source: DSigDB
Evidence: expression signature from Connectivity Map microarrays

Down in MCF7 cells (1):
APP

Up in MCF7 cells (1):
- AP1S1 (adaptor related protein complex 1 subunit sigma 1)

Down in PC3 cells (135):
- ABCF2 (ATP binding cassette subfamily F member 2)
- ABHD17A (abhydrolase domain containing 17A, depalmitoylase)
- ACOT7 (acyl-CoA thioesterase 7)
- ACTB (actin beta)
- AIP (AHR interacting HSP90 co-chaperone)
- AP2S1 (adaptor related protein complex 2 subunit sigma 1)
- APLP2 (amyloid beta precursor like protein 2)
- ARF1 (ARF GTPase 1)
- ARPC4 (actin related protein 2/3 complex subunit 4)
- ASAP1 (ArfGAP with SH3 domain, ankyrin repeat and PH domain 1)
- AXL (AXL receptor tyrosine kinase)
- BAD (BCL2 associated agonist of cell death)
- BBLN (bublin coiled coil protein)
- CAPG (capping actin protein, gelsolin like)
- CAPNS1 (calpain small subunit 1)
- CDA (cytidine deaminase)
- CDC37 (cell division cycle 37, HSP90 cochaperone)
- CDK16 (cyclin dependent kinase 16)
- CLDN3 (claudin 3)
- CLPTM1 (CLPTM1 regulator of GABA type A receptor forward trafficking)
- CRIP2 (cysteine rich protein 2)
- CSNK2A1 (casein kinase 2 alpha 1)
- CYP1B1 (cytochrome P450 family 1 subfamily B member 1)
- DDA1 (DET1 and DDB1 associated 1)
- DHPS (deoxyhypusine synthase)
- DPM2 (dolichyl-phosphate mannosyltransferase subunit 2, regulatory)
- DVL3 (dishevelled segment polarity protein 3)
- EIF5A (eukaryotic translation initiation factor 5A)
- ENO1 (enolase 1)
- ERG28 (ergosterol biosynthesis 28 homolog)
- ERI3 (ERI1 exoribonuclease family member 3)
- FARSA (phenylalanyl-tRNA synthetase subunit alpha)
- FH (fumarate hydratase)
- FKBP1A (FKBP prolyl isomerase 1A)
- FLII (FLII actin remodeling protein)
- FLOT1 (flotillin 1)
- FOXO3 (forkhead box O3)
- FOXO3B (forkhead box O3B)
- FTL (ferritin light chain)
- G6PC3 (glucose-6-phosphatase catalytic subunit 3)
- GANAB (glucosidase II alpha subunit)
- GAPDH (glyceraldehyde-3-phosphate dehydrogenase)
- GATD3 (glutamine amidotransferase class 1 domain containing 3)
- GDE1 (glycerophosphodiester phosphodiesterase 1)
- GDI2 (GDP dissociation inhibitor 2)
- GET3 (guided entry of tail-anchored proteins factor 3, ATPase)
- GNB2 (G protein subunit beta 2)
- HACL2 (2-hydroxyacyl-CoA lyase 2)
- HMG20B (high mobility group 20B)
- HPCAL1 (hippocalcin like 1)
- HSP90AB1 (heat shock protein 90 alpha family class B member 1)
- ITGB4 (integrin subunit beta 4)
- ITPR3 (inositol 1,4,5-trisphosphate receptor type 3)
- LAD1 (ladinin 1)
- LARP1 (La ribonucleoprotein 1, translational regulator)
- LDLR (low density lipoprotein receptor)
- LOC100505991
- LOXL1 (lysyl oxidase like 1)
- LSM4 (LSM4 homolog, U6 small nuclear RNA and mRNA degradation associated)
- MCM7 (minichromosome maintenance complex component 7)
- MIR3620 (microRNA 3620)
- MPDU1 (mannose-P-dolichol utilization defect 1)
- MRPS12 (mitochondrial ribosomal protein S12)
- MRPS18A (mitochondrial ribosomal protein S18A)
- NBPF10 (NBPF member 10)
- NBPF11 (NBPF member 11)
- NBPF12 (NBPF member 12)
- NBPF14 (NBPF member 14)
- NBPF15 (NBPF member 15)
- NBPF7P (NBPF member 7, pseudogene)
- NBPF8 (NBPF member 8)
- NBPF9 (NBPF member 9)
- NFYC (nuclear transcription factor Y subunit gamma)
- NSFL1C (NSFL1 cofactor)
- OTUB1 (OTU deubiquitinase, ubiquitin aldehyde binding 1)
- P4HB (prolyl 4-hydroxylase subunit beta)
- PGD (phosphogluconate dehydrogenase)
- PHLDA1 (pleckstrin homology like domain family A member 1)
- PIGC (phosphatidylinositol glycan anchor biosynthesis class C)
- PLAU (plasminogen activator, urokinase)
- PLEC (plectin)
- PLK1 (polo like kinase 1)
- PLP2 (proteolipid protein 2)
- POGK (pogo transposable element derived with KRAB domain)
- POLR2E (RNA polymerase II, I and III subunit E)
- POLR2J (RNA polymerase II subunit J)
- POLR2J2 (RNA polymerase II subunit J2)
- POLR2J3 (RNA polymerase II subunit J3)
- POLR2J4 (RNA polymerase II subunit J4 (pseudogene))
- PPIF (peptidylprolyl isomerase F)
- PPP1CA (protein phosphatase 1 catalytic subunit alpha)
- PQBP1 (polyglutamine binding protein 1)
- PRKDC (protein kinase, DNA-activated, catalytic subunit)
- PRMT1 (protein arginine methyltransferase 1)
- PRPF31 (pre-mRNA processing factor 31)
- PSENEN (presenilin enhancer, gamma-secretase subunit)
- PSMC3 (proteasome 26S subunit, ATPase 3)
- R3HDM4 (R3H domain containing 4)
- RAC2 (Rac family small GTPase 2)
- RANGAP1 (Ran GTPase activating protein 1)
- RBBP4 (RB binding protein 4, chromatin remodeling factor)
- RBFOX2 (RNA binding fox-1 homolog 2)
- RNF126 (ring finger protein 126)
- RPL10 (ribosomal protein L10)
- RRAS (RAS related)
- RRM1 (ribonucleotide reductase catalytic subunit M1)
- SELENOT (selenoprotein T)
- SH3BGRL3 (SH3 domain binding glutamate rich protein like 3)
- SLC25A1 (solute carrier family 25 member 1)
- SLC25A11 (solute carrier family 25 member 11)
- SLC29A1 (solute carrier family 29 member 1 (Augustine blood group))
- SNORA70 (small nucleolar RNA, H/ACA box 70)
- SNRPB (small nuclear ribonucleoprotein polypeptides B and B1)
- STIP1 (stress induced phosphoprotein 1)
- SZRD1 (SUZ RNA binding domain containing 1)
- TAGLN2 (transgelin 2)
- TBL1X (transducin beta like 1 X-linked)
- TBL1XR1 (TBL1X/Y related 1)
- TECR (trans-2,3-enoyl-CoA reductase)
- TGFB1 (transforming growth factor beta 1)
- TIMM44 (translocase of inner mitochondrial membrane 44)
- TMED2 (transmembrane p24 trafficking protein 2)
- TMEM230 (transmembrane protein 230)
- TNFRSF12A (TNF receptor superfamily member 12A)
- TOMM22 (translocase of outer mitochondrial membrane 22)
- TRIM27 (tripartite motif containing 27)
- TSPAN4 (tetraspanin 4)
- TXN2 (thioredoxin 2)
- UBE2M (ubiquitin conjugating enzyme E2 M)
- UBE2S (ubiquitin conjugating enzyme E2 S)
- UPK3BL1 (uroplakin 3B like 1)
- YWHAE (tyrosine 3-monooxygenase/tryptophan 5-monooxygenase activation protein epsilon)
- YWHAZ (tyrosine 3-monooxygenase/tryptophan 5-monooxygenase activation protein zeta)
- ZFPL1 (zinc finger protein like 1)
- ZYX (zyxin)

Up in PC3 cells (13):
- ANKRD12 (ankyrin repeat domain 12)
- ATP6V0E1 (ATPase H+ transporting V0 subunit e1)
- HIRA (histone cell cycle regulator)
- LINC00273 (long independently transcribed non-coding RNA 273)
- LOC101060363
- PIP5K1A (phosphatidylinositol-4-phosphate 5-kinase type 1 alpha)
- PPIA (peptidylprolyl isomerase A)
- PSME4 (proteasome activator subunit 4)
- RAD23B (RAD23 nucleotide excision repair protein B)
- TBL1X (transducin beta like 1 X-linked)
- TCAF1 (TRPM8 channel associated factor 1)
- WNK1 (WNK lysine deficient protein kinase 1)
- ZNF652 (zinc finger protein 652)

Compound: AG-012559
